Organism: Homo sapiens
Source: Harmonizome dataset CMAP Signatures of Differentially Expressed Genes for Small Molecules
Set type: small molecule perturbation
Association: gene-small molecule associations by differential expression of gene following small molecule perturbation
Measurement: gene expression by microarray

Increased expression (97):
AFF2, ALDH3A1, ALDH3B1, ALOX12, AMACR, AMT, AP4S1, ARC, BAAT, BAIAP2, BMP10, BRD7P3, BTN2A3P, BTN3A1, CA1, CAV2, CBFA2T2, CCDC57, CCN3, CELA3B, CFAP68, CFAP74, CHAD, CHST5, CLIC2,
CLPS, CLSTN2, CNGB1, COL1A2, COL6A1, CST1, DISC1, EFCAB6, EFNB3, EPHX2, ERBB4, FGF5, GALK1, GCM2, GRIP2, GRM3, GSPT1, HLA-DQB1, HOMER3, HOXA1, IGFBP5, INHBA, KCNE2, KCNMA1, KIR2DL1,
LAMC2, LHX2, LINC00472, LOC399491, LPAR4, LTBP4, LUZP4, MEAK7, MIOS, MIR622, MYL4, MYOF, MZF1, NEUROD1, NLE1, OCA2, OR2S2, PEAK1, PKD1L1-AS1, PLCG1, PLXNC1, PPARD, PTPN14, RBM5, RND1,
RUNX1T1, SGCD, SLC16A5, SLC18A3, SP100, SPAG6, SRCAP, SSX1, STAT2, TAAR3P, TBXA2R, TCL6, TUBA4B, UBE3A, VTCN1, WHRN, WSCD1, ZBTB7A, ZFP36L1, ZNF280A, ZNF415, ZNF639

Decreased expression (98):
- AAAS (aladin WD repeat nucleoporin)
- ACTL8 (actin like 8)
- ADAM15 (ADAM metallopeptidase domain 15)
- AGPAT3 (1-acylglycerol-3-phosphate O-acyltransferase 3)
- ALPK1 (alpha kinase 1)
- ANKFY1 (ankyrin repeat and FYVE domain containing 1)
- ATP8B2 (ATPase phospholipid transporting 8B2)
- BAP1 (BRCA1 associated deubiquitinase 1)
- C14orf93 (chromosome 14 open reading frame 93)
- CCDC186 (coiled-coil domain containing 186)
- CCDC88C (coiled-coil and HOOK domain protein 88C)
- CCNK (cyclin K)
- CCZ1B (CCZ1B vacuolar protein trafficking and biogenesis associated)
- CENPC (centromere protein C)
- CGA (glycoprotein hormones, alpha polypeptide)
- CHRM3 (cholinergic receptor muscarinic 3)
- CNGB3 (cyclic nucleotide gated channel subunit beta 3)
- COG4 (component of oligomeric golgi complex 4)
- CPAP (centrosome assembly and centriole elongation protein)
- CYBA (cytochrome b-245 alpha chain)
- DDX6 (DEAD-box helicase 6)
- DNMBP (dynamin binding protein)
- DNMT3A (DNA methyltransferase 3 alpha)
- DSCAM (DS cell adhesion molecule)
- EEF1AKMT3 (EEF1A lysine methyltransferase 3)
- ERMAP (erythroblast membrane associated protein (Scianna blood group))
- FKBPL (FKBP prolyl isomerase like)
- FLCN (folliculin)
- GCHFR (GTP cyclohydrolase I feedback regulator)
- GINS4 (GINS complex subunit 4)
- GOLM1 (golgi membrane protein 1)
- GPATCH2L (G-patch domain containing 2 like)
- GSTCD (glutathione S-transferase C-terminal domain containing)
- GTF2I (general transcription factor IIi)
- H2BC4 (H2B clustered histone 4)
- HEATR3 (HEAT repeat containing 3)
- HIRA (histone cell cycle regulator)
- INCENP (inner centromere protein)
- IRF9 (interferon regulatory factor 9)
- ITPKB (inositol-trisphosphate 3-kinase B)
- JHY (junctional cadherin complex regulator)
- KCTD20 (potassium channel tetramerization domain containing 20)
- KIFC1 (kinesin family member C1)
- KLHL25 (kelch like family member 25)
- LAMB3 (laminin subunit beta 3)
- LIN7A (lin-7 cell polarity scaffold A)
- LRP5 (LDL receptor related protein 5)
- LRRC37A2 (leucine rich repeat containing 37 member A2)
- MAP9 (microtubule associated protein 9)
- MEFV (MEFV innate immunity regulator, pyrin)
- MITF (melanocyte inducing transcription factor)
- MOCS3 (molybdenum cofactor synthesis 3)
- MRNIP (MRN complex interacting protein)
- MT1H (metallothionein 1H)
- MTG1 (mitochondrial ribosome associated GTPase 1)
- MYL5 (myosin light chain 5)
- NKAIN1 (sodium/potassium transporting ATPase interacting 1)
- NR1H2 (nuclear receptor subfamily 1 group H member 2)
- OGDH (oxoglutarate dehydrogenase)
- OGFRL1 (opioid growth factor receptor like 1)
- PCNX4 (pecanex 4)
- PGPEP1 (pyroglutamyl-peptidase I)
- PHC2 (polyhomeotic homolog 2)
- PIM2 (Pim-2 proto-oncogene, serine/threonine kinase)
- PIP4K2B (phosphatidylinositol-5-phosphate 4-kinase type 2 beta)
- PRKRIP1 (PRKR interacting protein 1)
- RAC3 (Rac family small GTPase 3)
- RASAL1 (RAS protein activator like 1)
- RIN2 (Ras and Rab interactor 2)
- RPS6KA4 (ribosomal protein S6 kinase A4)
- RUNDC3B (RUN domain containing 3B)
- S100A4 (S100 calcium binding protein A4)
- SEC61A2 (SEC61 translocon subunit alpha 2)
- SEMA4A (semaphorin 4A)
- SLC16A10 (solute carrier family 16 member 10)
- SLC25A21 (solute carrier family 25 member 21)
- SLC35H1 (solute carrier family 35 member H1)
- SLC38A12 (solute carrier family 38 member 12)
- SLC41A3 (solute carrier family 41 member 3)
- SP1 (Sp1 transcription factor)
- SPRYD7 (SPRY domain containing 7)
- SSBP3 (single stranded DNA binding protein 3)
- STARD5 (StAR related lipid transfer domain containing 5)
- STIM1 (stromal interaction molecule 1)
- SUZ12P1 (SUZ12 pseudogene 1)
- TDRD1 (tudor domain containing 1)
- TMEM209 (transmembrane protein 209)
- TMEM62 (transmembrane protein 62)
- TRAF2 (TNF receptor associated factor 2)
- TTC33 (tetratricopeptide repeat domain 33)
- TUT1 (terminal uridylyl transferase 1, U6 snRNA-specific)
- USP18 (ubiquitin specific peptidase 18)
- VAX2 (ventral anterior homeobox 2)
- WDR18 (WD repeat domain 18)
- ZNF212 (zinc finger protein 212)
- ZNF652 (zinc finger protein 652)
- ZSCAN26 (zinc finger and SCAN domain containing 26)
- ZSCAN31 (zinc finger and SCAN domain containing 31)

Gene list: meprylcaine-3544
